# UTX Spleen Knockout GSE56690

Organism: Mus musculus
Source: Enrichr library RNA-Seq Disease Gene and Drug Signatures from GEO
Set type: genes differentially expressed between conditions of a GEO RNA-seq study
Resource: http://www.ncbi.nlm.nih.gov/geo/

Up-regulated or higher (496):
Actb, Eps15, Calm1, Eno1b, Ddx21, Rpl3, RP23-179K7, Ace, Lgi1, Eif3l, Phb2, Hnrnpa1, Rps3, Ptpn14, Lsp1, Calr, Rac2, Top2b, Nucleolin, Slc38a6, Rpl7, Rpl26, Calcoco1, Pum3, Rpl4,
Hba-a1, Ctsb, Clvs1, Ywhae, HIST1H2AP, Ap3b1, Rps24, Tubb2b, Adam19, Eif3a, Itga4, Etv5, Stat5a, Ifitm2, Shisa5, Pdia3, Blmh, Top2a, Caprin1, Inpp4b, Tcf12, Btg1, Aldoa, Ptk2b, Endou,
Rpl10-ps3, Wif1, St13, Fth1, Chd4, Selenot, Egr1, Lamp2, Stk4, Myl12b, Eif4b, Pdcl3, Rpl17, Srsf11, Rplp0, Eif4g2, Prelid1, Cxcr4, Gtf2i, Rpl6, Ikzf3, Rpl9, Wdr1, Ifi204, Hnrnpu,
Fubp1, Sumo2, Ca1, Prpf38b, Pten, Dnaja1, Igfbp4, Stk17b, Rpl27a, Rps12-ps3, Prkcb, Ddx5, Tuba1a, Smarca5, Rpl18a, Ctnnb1, Larp4, Rps20, Aplp2, Myh9, Sgip1, Lck, Sptb, Dennd2d, Dpp4,
Pcbp2, Ptbp3, Scin, Tmbim6, Tcf7, Diaph1, Rps26, Cd8b1, Cblb, Il12rb2, Prdx2, Edem1, H3f3a, Hsp90ab1, Ppp1ca, Eef1g, Dsp, Themis, Trib2, Arpc5, Rpl18, Alas2, Cap1, Pgam1, Hcls1,
Arhgdib, Sesn3, Hsp90aa1, Gm9531, Arhgdia, Gypa, Cct5, Nop56, Wwc1, Rpl31, Gimap6, Slc25a4, Rras2, Flna, Itgb1, Cdk4, Marcks, Epb41, Rpl21, Cyp39a1, Synpo2, Elf1, Gm12254, Eif5a, Eef2,
Actr2, Fyb1, Chpt1, Cyb5a, Nipbl, Eif1, Arl4c, Lars2, Eef1a1, Morf4l2, Pcbp1, Arsi, Gm6166, Tuba4a, Ca2, Eif3d, Myb, Ldha, Rpsa-ps10, Pfn1, Cox8a, Gpi1, Cd164, Rps15, Prkca,
Lgals9, Rplp1, Arpc2, Eif3e, Tpm3, Eif4a1, Npm1, Actn1, Rpl7a, Cd82, Gapdh, Tubb4b, Hspd1, Sppl2a, Aak1, Mki67, Tmod3, Satb1, P4hb, Ikzf1, Cyrib, Sub1, Copa, Ogt, Tuba1b,
Tmsb4x, Eef1d, Ahnak, Tmsb10, Cobll1, Jak1, Gsr, Eif3c, Nfkb1, Gnb1, Srsf2, Rab10, Slc43a1, Scd2, Rps5, Rap1b, Rsu1, Camk4, Sell, Chdh, Chst2, Trbv5, Cd93, Rpl28, Gm14569,
Tpr, Hnrnpl, B4galt1, Tfrc, Hba-a2, Dgka, Cd53, Selplg, Hsd17b11, Mbp, Canx, Runx3, Spn, Aebp2, Rap1a, Actg1, Rpl19, Serpinb8, Pde3b, Iqgap1, Uba52, Prdx1, Rab11fip2, Ftl1, Pdcd4,
Dsg2, Hspa4, Inpp5d, Ubap2l, Gm9794, Ncoa7, B2m, Eif3b, Aqp1, Dock10, Cd28, Tubb5, Robo1, Adra2a, Cd3e, Rpl29, Il2ra, Rpl39, Pak2, Map4k4, Deptor, Aco2, Plcg1, Actn4, Prag1,
Chchd3, Minpp1, Cd27, Itgal, Laptm5, Naca, Rps2, Gm15500, Dazap2, Dars1, Rpl32, Nup210, Ppic, Rasgrp1, Baz1a, Eif2s3y, Slc29a1, Rpl15, Agfg1, Amotl1, Helz, Ssh2, Ptma, Cct2, Ppia,
Syk, Ikzf2, Lgals1, Pkp4, Miga1, Rps11, Gnai3, Ptpn13, Clint1, Slc38a2, Myl12a, Il7r, Rapgef2, Anxa6, Abcb1a, Noct, Tapt1, Anp32b, Ets1, Esyt1, Metap2, Cd8a, Zfp703, Slamf6, Smarca4,
Snw1, Cpox, Akap12, Slc4a1, Cd2, Tardbp, Vim, Syncrip, Rpl23a-ps3, Rps16, Tpm4, Sla, Bzw2, Ucp2, Ptpn22, Nap1l1, Prkch, RP24-560O24, Trgc1, Hspa8, Gnai2, D430041D05Rik, Ablim1, Rpl37a, Srsf1,
Nono, Hmbs, AW822252, Slc38a1, Rpl13a, Ptms, Zfp207, Cct8, Trbc1, Sox4, Rpl30, Rps3a3, Cd24a, Plpp1, Alad, Hspa5, Hbb-bs, Eif3h, Hsp90b1, Nsg2, Rps19, Prkar1a, Bin2, Ppp6r1, Cct7,
Ppp2r5a, Gata3, Itpr2, Tmed5, Notch1, Polr2a, Sidt1, Comt, Lcp1, Arpc3, Ezh2, Gimap4, Capns1, Egln3, Cbx5, Rad21, Rpl17-ps8, Eno1, Mbnl2, Msn, Dpysl2, Chmp4b, Rpl41, Pecam1, Tuba1c,
Mlec, Rpl10a, Fau, Irf4, Lcp2, Lmo4, Pabpc1, Srrm1, Id2, Atp6-ps, Atp5f1b, Sbf2, Hbb-bt, Tent5c, Dusp11, Stmn1, Nedd4, Trac, Popdc1, Ccr9, Gnas, Gm10175, Csde1, Rpl14, Btf3,
Pdha1, Atp5f1a, Stt3b, Ptprc, Apcdd1, Sema6a, Tln1, Rtn3, Rpl10, Ly6e, Prrc2c, Ywhaq, Coro1a, Eif4g1, Ctsc, Stip1, Dap, Gpx1, Os9, Uba1, Mbnl1, Hdlbp, Ccnd2, Rps4x, Cytip,
Snu13, Vcp, Nckap1l, Nopchap1, Actr3, Esm1, Rpl19-ps11, Vdr, Cdc42, Kpna2, Rnf157, Smim15, Pld3, Rps28, Rack1, Capzb, Kmt2d, Cnn2, Serbp1, Ybx3, Wnk1, Gm14150, Pkm, Prrc2a, Mdh2,
Cfl1, Rhoa, Ywhaz, Lef1, Fech, Myl6, Ptbp1, Tm9sf3, Rock1, Hnrnph1, Plac8, Myc, Rps6, Hnrnpc, Prpf4b, Rpsa, Rpl8, Bsg, Rps23-ps1, Celf2, Trip12

Down-regulated or lower (499):
Akap8, Gm10275, Nsmce4a, Exoc3l4, Cyth3, Trim12a, Msh6, Prkar2a, Kdm6a, Srsf3, Phip, Tram1, mt-Nd5, Fbxo5, AC149090, Rpl14-ps1, Sytl3, Cul1, Zfp91, Mpzl2, Incenp, Eid1, Gm28439, Tbc1d1, Ndrg1,
Mtmr9, Lpcat1, Irag2, Gm13456, Gm12918, Phf21a, Lrrc42, Plekhf2, Rpl10a-ps1, Rps25, Sod1, Usp1, Igha, Coro2a, Rpl24, Kat7, Pdgfrb, Kif23, Kdm5a, Rbm17, Rps12-ps4, Tlk2, Zfp991, Nucks1, E2f2,
Tlk1, Naa50, Gpr83, Yeats4, Snrpd3, Timeless, Clpx, Coxfa4l3, Rpa2, Zmiz1, Zfp984, Rxylt1, Nasp, Upf3a, Yipf5, Tmem176b, Hvcn1, Tmem131, Rest, Ptk7, Bag3, Agfg2, Ly6d, Axin1, Bst1,
Pole3, Gm10182, H2-Q4, mt-Atp6, Pcgf5, Sf3a3, Ass1, Brca1, Prc1, Gm14251, Endod1, Zc3h14, Mgll, Orc2, Gm6916, Vps54, Stard7, Hnrnpm, Ramac, Trbc2, Tsc22d3, Ppp4c, Ggnbp2, Mcm6, Nsd2,
Thoc3, Gm10232, Zfp995, Ankrd12, Gbe1, Ptprf, Kifc1, Hnrnpk, Jdp2, Lgals7, Dgcr8, Dbf4, Ufm1, Ncor2, Zfp932, Tmed9, mt-Nd1, Cd74, Aim2, 1500011B03Rik, Ube2j2, Ubn1, Them6, Hsdl1, Aldh1b1,
Hnrnpr, Thy1, Ano6, Taf1d, Psma8, mt-Co3, Hmgn1, BC005561, Gm28438, Dyrk2, Gm2810, Zfp36l2, Gm8730, Gigyf1, Gm4204, Mia2, Gmps, Rbm33, D5Ertd579e, Nedd4l, Sfpq, Fam229b, mt-Nd2, Dnajc3, Prpf40a,
Rbm3, Bhlhb9, Nfkbia, Oga, Sesn1, H4c16, Dhcr24, Rfwd3, Gm9625, Ppig, mt-Nd6, Cep57, Fbl, Nipsnap1, Klf13, Gm13341, Cdc42se2, Rbbp4, Gm21092, AU019823, Twsg1, Hdac1-ps, Gm11847, Arpp21, Gm3755,
Rbm12, mt-Nd4l, Sgo1, Kif4, Ybx1, G3bp2, Gm13841, Ubxn1, Golm2, Sucla2, Smc1a, Apbb1ip, Hacl2, Gm4332, Tap2, Rpl36a-ps2, Rpl36a, Smc2, Tipin, Slu7, Sf3b6, Tnrc6a, Hmgb1, Evi5, Gm10163, Nudcd2,
Col27a1, Cdk5rap2, Gm6136, Dcun1d5, mt-Cytb, Hmgb3, Pan3, Tab3, Rpl11, Ramp1, Adgrg1, Kcnf1, Polr1f, Nrp1, Eif2s3x, Taf5l, Cxxc5, Ndc80, Cd247, Lias, Qser1, H2-T10, Gm16089, Setd2, Ighg2b,
Trbv19, Zfp68, Trbv15, Fgfr1op2, Coxfa4, Epc2, Ncbp3, Trim24, Trbv29, 2410002F23Rik, Per1, Gm3756, Gm10563, Casp8ap2, Hdgfl3, Cdca7, mt-Nd4, Rp9, Ormdl3, Rbm39, Resf1, Rbmx2, Kctd14, Cdt1, Jade2,
Eif3j2, Ly6k, Bnip3l, Ube2e1, Cpsf6, Nr3c1, Pnisr, Ccdc34, Itga9, Gm8203, Gm21596, Cdca3, Gm7536, Arf2, Arglu1, Nop58, Plk4, Usp2, Psip1, Taf3, Cers4, Inip, Gm7206, Fam117a, Gng10,
Cd6, Uaca, Wapl, Rps3a1, Thumpd1, Dnmt1, Cenpf, Gm10288, Hspa9, Stag1, Tmem222, Ogfr, Gm14970, Tfam, Cdca2, Cul3, Gm6863, Gm28661, Ddrgk1, Trbv31, Xxylt1, Jchain, Ndufb7, H2-T22, Gm10123,
Spint2, Atp1a1, Tns3, Supt16, Wdr45b, Cd4, Gnl2, Larp1b, Bmp7, H2az2, Rps27a-ps3, Prg4, Bmf, Hmgn2, Sh3gl3, Rgs10, Rpl13, Herpud1, Rab27a, Dgkz, Asrgl1, Rcsd1, Ddx39b, Zfr, Trdv1,
Anxa2, Poglut3, Taf9, Sdc4, Uck1, Dnajc9, Trdc, Tmem14c, Fam133b, Rbbp6, Ndufb2, Cnbp, Rpl23, Trak1, Gm29216, Gm13092, Entpd5, Cntln, Gm15459, Pfdn1, Ing2, Nrgn, BC035044, Cdkn2c, Kif11,
Specc1l, Pop4, Ighm, Gm8494, Rpl35a, Gdpd3, Brd4, Txnip, Tsn, Lta4h, Bcl7a, Rps9, Impdh1, Smc3, Cdc42ep4, 4930453N24Rik, Arvcf, H2-T3, mt-Co2, Usp7, Rpl34-ps1, Nrde2, Rabgap1l, Gm5641, Coq7,
Rpl22, Gps2, Sumo1, mt-Co1, Gfra1, Gm5869, Psmb8, Rplp2, Bub1b, Srp9, Gm13237, Sumo3, Itih5, Gm266, Gtf2a2, Tmem50b, Trmt6, Fen1, Ubc, Hivep3, Pard6g, Ddx3x, Cirbp, Mcm5, Luc7l,
Rnf168, Gm10273, Wdr89, Birc5, Ndufb11, Taf7, Gm10156, Pde8a, Saa3, Pdk1, Cirsr, Cfap144, H3f3b, Trf, Wdr26, Mtmr1, Gmnn, Snrpd1, Nfib, Fkbp5, Gm5898, Mprip, Eif1ax, Leprot, Tm9sf2,
Npm3, Trp53inp1, Sap30, Ppp1ccb, Cfap36, Dhfr, Tcof1, Smc6, Srsf5, Surf6, Dek, Tle3, Rhobtb3, Ubb, Mob1b, Mcm7, Cenpn, Arl1, 4930550C14Rik, Ptp4a2, Ptcra, Gm8210, Cbfa2t2, Gm15772, Magoh,
Lmnb1, Uqcr11, mt-Atp8, H3f3c, Nrarp, Dnajc6, Scn4b, Unc93b1, Rpl12, Cwc15, Ppp1r21, Anxa11, Gm12229, Ctdspl2, Gm11223, H2ac23, Smpd4, Hip1r, Igf2bp3, Trnp1, Ttc14, 6820431F20Rik, mt-Nd3, Zc3h6, Gm10221,
Hmgb2, Pabpc4, Nmd3, Matr3, Zfp367, Strbp, Nek2, Gm14098, Tcerg1, H2-Ab1, Ginm1, Cibar1, Pou1f1, Rsbn1l, Xrcc6, Rb1cc1, Upk1b, Acp1, Eef2k, Afdn, Pnn, RP23-74O12, Dtl

Study: GSE56690
